NOL9
Homo sapiens, CM4AI KOLF21J CRISPRi Gene Perturbation Atlas, Harmonizome

Up-regulated genes (214):
ACKR2, NUTM2F, MS4A4E, LORICRIN, LOC124902436, AP4M1, CD226, JRKL, TJP2, LRPAP1, MPIG6B, TTC9B, PLD6, ARHGEF15, LYZL1, ZFAND4, SPACA3, FAM153A, CFHR5, GCKR, SPATA31C1, CFP, TSPAN19, MPPED1, DRD4,
CCZ1, AIMP1, PLVAP, TUBA3E, SLC23A1, LY86, DCST1, GOLGA8J, C10orf90, SPON2, DNAAF6, FKBP1C, UBA2, SLC5A11, CRYBB1, MAMLD1, PCMTD1, ABCA10, GRSF1, ADAMTSL2, HAO2, GOLGA6A, COX6A2, KCNJ9, FABP2,
TRIM54, DLX2, OR2J1, CAGE1, KASH5, IRX4, GOLGA7B, PRSS57, PLA2G2C, SEPTIN9, SPEF1, SLC48A1, SIM2, SLC36A3, ADAM7, RNF17, PRR18, P2RX6, MYO1A, POTEF, DAO, TRIM7, TNFRSF9, NPIPA9, PNMA6F,
GOT1L1, CAPN11, TIPE2, FAM131C, SST, CCNQ, TPBGL, PYHIN1, RHAG, GP1BA, TDRD6, COXFA4L2, NEUROD2, ABCG5, HUS1B, OTUD6A, ABCA8, PROKR1, SLC39A4, SLC22A8, GARIN1A, ZNHIT6, SCAP, RANBP2, TMPRSS11A,
PF4V1, MUCL3, GPR61, GREP1, SEC14L4, CGB2, MCHR1, HTR2A, SLC11A1, LEF1, ARGFX, DUSP8, TCHH, MUSK, SLC5A7, MEIS1, PRSS33, GBA3, SSU72, P2RY2, TMEM158, CD8B, PADI3, TAS1R3, MRC1,
RAET1E, CCR3, PAX7, ATG9B, CA5A, ANKRD62, MCHR2, C1orf94, TDRD15, C1orf210, HAL, CRYGC, HES1, ATOH7, ISL1, VSIR, NUTM2D, SMIM40, MYH13, TRIM37, OR5V1, RNF112, CCK, ABHD15, SYT5,
COX7A2L, FAP, WAS, CELF1, HSD17B11, CYP4A22, ACOX2, C1QTNF9B, TMEM121, OR1B1, AVPR1B, MRPL34, KIF19, NUDT14, MGAM2, APBB1IP, GALNTL5, TTC24, ASB14, AHSG, EMILIN1, PAX8, SPINT4, SART1, TMEM191B,
TUBA3D, CRYGN, SLC16A11, DRAM2, MYL3, SLC22A10, RORC, MUTYH, PABPC1L2B, DDX28, HTR6, PCDHB6, MROH6, CARD16, EXOC3L1, KCNN4, SHISA3, OIT3, SPAG6, NIM1K, ZFHX2, LRRC3, SLC34A2, UBE2L5, FOLR1,
UGT2A1, CHRNB3, POU3F2, TBX18, APOB, RFX7, AQP6, IFT25, ERVW-1, ADRB1, NKD1, DNAAF9, GRK7, LOXHD1
